Silenced gene: RAB32
Species: Homo sapiens
Database: CM4AI KOLF21J CRISPRi Gene Perturbation Atlas, Harmonizome

Up-regulated genes (258):
ABCA9, ABRA, ADAM12, ADAM29, ADORA3, ADRA1B, AGR3, AJM1, APOL1, ARFGEF1, ARHGAP36, ARL5B, ARMCX5-GPRASP2, ATOX1, ATP1A4, B3GNT3, BEAN1, BTG4, C11orf16, C11orf58, C3, C6orf58, C9orf152, CA4, CACUL1,
CALR3, CAMK1G, CAPS, CARD9, CCDC154, CCNF, CDH19, CDHR4, CFAP184, CFAP65, CFAP74, CIMAP1B, CIMIP2B, CIMIP3, CLDND1, CLEC19A, CLIC5, CNTFR, CORO6, CPHXL2, CREB3L3, CRHR1, CSTL1, CXorf65, CYP2E1,
CYP4A11, CYP4A22, DES, DHTKD1, DMP1, DMRTC1, DRP2, DUS2, DUSP2, DUSP23, EBF2, EIF4G1, EPC1, F11, F5, FAM181B, FAM186A, FCAR, FFAR2, FFAR4, FGF23, FGFBP2, FLOT2, FLT3, FOXI2,
FRG1, FSHR, FZD9, GAMT, GBP4, GDF15, GFI1B, GNAT3, GNG8, GOLGA6B, GOLGA8R, GPR132, GPR149, GPR62, GPRASP3, GRIN2C, GRM6, H3-5, H4C12, HAO2, HBZ, HCRT, HES2, HES3, HHLA2,
HLA-DPA1, HNF1A, HPGDS, HRH4, IDO2, IFITM5, IGFL2, IGSF22, IL1R1, IMPG2, IP6K3, IRF2BP2, ISM2, KCNJ8, KLHL24, KLK15, KLK5, KNCN, L3HYPDH, LAMP5, LANCL3, LGALS2, LIME1, LIPK, LOC102724877,
LRRN4, LTF, LY96, LYZ, MAS1, MEIKIN, MELK, MESP1, MGP, MICOS13, MKRN2OS, MKRN3, MLLT3, MR1, MRLN, MYADML2, NFILZ, NOBOX, NOTCH2NLB, NPAS4, NPIPA7, NPIPB8, OPTC, OR11G2, OR13A1,
OR5H2, OR9H1, OSGIN2, OTUD1, OTX1, OVOL3, OXGR1, P2RX7, PAGE2B, PANO1, PAX5, PDCD1, PDILT, PIK3C2A, PIM1, PIP, PLAT, POU3F2, PPBP, PPDPFL, PRKCQ, PROK2, PRSS33, PTPDC1, QNG1,
RAB36, RAB6D, REN, RFPL3, RFX3, RILPL2, RPS21, RSPH6A, SAA1, SAMD8, SCGN, SCHIP1, SCNN1B, SCNN1G, SELPLG, SERPINB3, SERPINB8, SFTA2, SFTPB, SH2D1A, SLC17A3, SLC26A7, SLC37A2, SLC39A4, SLC4A1,
SLC5A9, SLC7A3, SLC7A4, SLCO1C1, SLCO2B1, SMCP, SMIM36, SMIM47, SMIM5, SOAT2, SOFU1, SOX3, SPINK4, SPX, SRD5A2, SSTR1, STAB2, SVOP, SYNJ1, SYT2, TAFA3, TBX15, TCIRG1, TEX36, TGM1,
THBD, THEM5, TLDC2, TLX3, TMA7B, TMCC1, TMCO2, TMEM132C, TMEM273, TMEM9B, TNFRSF13B, TPSB2, TRIM75, TSKS, TTC24, TTLL2, TTLL8, TTLL9, ULK2, UNKL, WDR93, XCL1, YBX2, ZAN, ZAR1L,
ZC3H11D, ZC3HC1, ZDHHC19, ZFP3, ZG16, ZNF329, ZNF703, ZNF786
